# Diammonium Glycyrrhizinate_SW 1088

Organism: Homo sapiens
Source: Harmonizome dataset Tahoe Therapeutics Tahoe 100M Perturbation Atlas
Set type: drug perturbation
Association: gene-drug perturbation associations by differential expression of gene following drug perturbation
Measurement: gene expression by RNA-seq

Diammonium Glycyrrhizinate perturbation in SW 1088 cell line (Tahoe Therapeutics)

Increased expression (100):
- MT2A (metallothionein 2A)
- COL6A3 (collagen type VI alpha 3 chain)
- TMSB10 (thymosin beta 10)
- STC1 (stanniocalcin 1)
- SERPINE2 (serpin family E member 2)
- NRXN3 (neurexin 3)
- ENO1 (enolase 1)
- ITGA2 (integrin subunit alpha 2)
- MYH9 (myosin heavy chain 9)
- AHNAK (AHNAK nucleoprotein)
- MT1X (metallothionein 1X)
- SLC4A7 (solute carrier family 4 member 7)
- KCNMA1 (potassium calcium-activated channel subfamily M alpha 1)
- ITGB1 (integrin subunit beta 1)
- AKAP12 (A-kinase anchoring protein 12)
- TRIO (trio Rho guanine nucleotide exchange factor)
- TPI1 (triosephosphate isomerase 1)
- CALU (calumenin)
- GLIS3 (GLIS family zinc finger 3)
- ERRFI1 (ERBB receptor feedback inhibitor 1)
- TIMP1 (TIMP metallopeptidase inhibitor 1)
- ARRDC3 (arrestin domain containing 3)
- SERPINE1 (serpin family E member 1)
- CALD1 (caldesmon 1)
- ANKRD11 (ankyrin repeat domain 11)
- PRELID2 (PRELI domain containing 2)
- IGFBP7 (insulin like growth factor binding protein 7)
- COL5A1 (collagen type V alpha 1 chain)
- FRMD6 (FERM domain containing 6)
- PTPN12 (protein tyrosine phosphatase non-receptor type 12)
- TGFBI (transforming growth factor beta induced)
- DST (dystonin)
- F3 (coagulation factor III, tissue factor)
- TPM1 (tropomyosin 1)
- B2M (beta-2-microglobulin)
- TFPI (tissue factor pathway inhibitor)
- ITGA3 (integrin subunit alpha 3)
- LUC7L2 (LUC7 like 2, pre-mRNA splicing factor)
- HMGA2 (high mobility group AT-hook 2)
- SMURF1 (SMAD specific E3 ubiquitin protein ligase 1)
- JMJD1C (jumonji domain containing 1C)
- HDLBP (high density lipoprotein binding protein)
- LOXL2 (lysyl oxidase like 2)
- VIM (vimentin)
- RTN4 (reticulon 4)
- CAVIN1 (caveolae associated protein 1)
- IGFBP3 (insulin like growth factor binding protein 3)
- MACF1 (microtubule actin crosslinking factor 1)
- RACK1 (receptor for activated C kinase 1)
- SPTBN1 (spectrin beta, non-erythrocytic 1)
- CAV1 (caveolin 1)
- NPC1 (NPC intracellular cholesterol transporter 1)
- HYCC1 (hyccin PI4KA lipid kinase complex subunit 1)
- ZC3HAV1 (zinc finger CCCH-type containing, antiviral 1)
- LOC112694756 (uncharaterized LOC112694756)
- SIPA1L1 (signal induced proliferation associated 1 like 1)
- ANKRD12 (ankyrin repeat domain 12)
- TERF2IP (TERF2 interacting protein)
- LGALS1 (galectin 1)
- WNT5A (Wnt family member 5A)
- CDK6 (cyclin dependent kinase 6)
- RPL37A (ribosomal protein L37a)
- HSP90AB1 (heat shock protein 90 alpha family class B member 1)
- ATP13A3 (ATPase 13A3)
- MAGI2 (membrane associated guanylate kinase, WW and PDZ domain containing 2)
- ZNF292 (zinc finger protein 292)
- PLOD2 (procollagen-lysine,2-oxoglutarate 5-dioxygenase 2)
- ABLIM3 (actin binding LIM protein family member 3)
- PDLIM5 (PDZ and LIM domain 5)
- ARHGAP24 (Rho GTPase activating protein 24)
- MKI67 (marker of proliferation Ki-67)
- PTPN14 (protein tyrosine phosphatase non-receptor type 14)
- ELL2 (elongation factor for RNA polymerase II 2)
- NIBAN2 (niban apoptosis regulator 2)
- COL6A2 (collagen type VI alpha 2 chain)
- NAP1L1 (nucleosome assembly protein 1 like 1)
- GOLGB1 (golgin B1)
- RPL3 (ribosomal protein L3)
- RNF145 (ring finger protein 145)
- KLF7 (KLF transcription factor 7)
- LAMB1 (laminin subunit beta 1)
- IMMP2L (inner mitochondrial membrane peptidase subunit 2)
- VEGFC (vascular endothelial growth factor C)
- SOD2 (superoxide dismutase 2)
- SPATS2L (spermatogenesis associated serine rich 2 like)
- PJA2 (praja ring finger ubiquitin ligase 2)
- ANXA2 (annexin A2)
- DDIT4 (DNA damage inducible transcript 4)
- PPFIBP1 (PPFIB scaffold protein 1)
- PTPRF (protein tyrosine phosphatase receptor type F)
- SLMAP (sarcolemma associated protein)
- MAP4 (microtubule associated protein 4)
- CKAP4 (cytoskeleton associated protein 4)
- CXCL8 (C-X-C motif chemokine ligand 8)
- MYO9A (myosin IXA)
- BACE2 (beta-secretase 2)
- MKNK2 (MAPK interacting serine/threonine kinase 2)
- RPL23 (ribosomal protein L23)
- RPS6KA3 (ribosomal protein S6 kinase A3)
- CD44 (CD44 molecule (IN blood group))

Decreased expression (100):
GAPDH, COL1A1, CADM1, CANX, TRA2A, ANKHD1, ACTG1, DTNA, FUS, PABPC1, MED13L, POLR2A, NFAT5, MAP1LC3B, UBE2D2, TPT1, BIRC6, PUM2, STAT1, RPS11, RPL35A, DDX17, RPL38, PSD3, ZSWIM6,
RPLP1, HDAC8, KMT2E, CNOT1, UBAC2, SLC8A1, NOP58, HSP90B1, PTGES2, CCNI, AP1G1, FTL, CBFA2T2, VDAC1, PALLD, NFATC3, MORF4L2, KTN1, APLP2, RASAL2, SREBF2, ECE1, LMAN2, RAB7A, TOMM20,
PTMA, LRRFIP2, ANKRD17, PDE4D, FNDC3B, PAIP2, CYP1B1, CD55, SF3B3, CDK13, P4HB, CDC27, BMERB1, RABGAP1, WSB1, TRPC4AP, TCF25, GIGYF2, ABCA1, RREB1, ABL2, AKT3, RAB1A, MAGT1, SP100,
GLG1, SRPK2, CARD16, TAF15, PDIA3, RNF11, C2CD2, ARPC3, GPBP1, TRAK1, EPB41, ARID4B, ARIH1, KCNE4, MIER1, FHIT, PLEKHM2, NT5DC3, CD99, TMEM184B, MCUB, TUT4, PTMS, UBAP1, ATP1B3
